LJP009 PC3 24H-GSK-429286A-10
Homo sapiens, Enrichr library LINCS L1000 Chem Pert

Set type: genes differentially expressed after treatment with a drug or compound
Resource: https://clue.io/

Up-regulated or higher (46):
- AKR1C3 (aldo-keto reductase family 1 member C3)
- ANXA1 (annexin A1)
- AQP1 (aquaporin 1 (Colton blood group))
- CCL20 (C-C motif chemokine ligand 20)
- CCND2 (cyclin D2)
- CD55 (CD55 molecule (Cromer blood group))
- CLDN1 (claudin 1)
- CPQ (carboxypeptidase Q)
- CSGALNACT1 (chondroitin sulfate N-acetylgalactosaminyltransferase 1)
- CSTA (cystatin A)
- CXCL8 (C-X-C motif chemokine ligand 8)
- CYCS (cytochrome c, somatic)
- CYP1B1 (cytochrome P450 family 1 subfamily B member 1)
- DEFB1 (defensin beta 1)
- DUSP5 (dual specificity phosphatase 5)
- FABP4 (fatty acid binding protein 4)
- FGB (fibrinogen beta chain)
- G0S2 (G0/G1 switch 2)
- H1-2 (H1.2 linker histone, cluster member)
- H2BC8 (H2B clustered histone 8)
- HEBP2 (heme binding protein 2)
- KLK10 (kallikrein related peptidase 10)
- KLK11 (kallikrein related peptidase 11)
- LCN2 (lipocalin 2)
- LEPR (leptin receptor)
- NT5E (5'-nucleotidase ecto)
- OLFM4 (olfactomedin 4)
- PDZK1IP1 (PDZK1 interacting protein 1)
- PI3 (peptidase inhibitor 3)
- RBP4 (retinol binding protein 4)
- RHOB (ras homolog family member B)
- S100A12 (S100 calcium binding protein A12)
- S100A8 (S100 calcium binding protein A8)
- S100A9 (S100 calcium binding protein A9)
- SEL1L3 (SEL1L family member 3)
- SELPLG (selectin P ligand)
- SLPI (secretory leukocyte peptidase inhibitor)
- SOD2 (superoxide dismutase 2)
- SYNE2 (spectrin repeat containing nuclear envelope protein 2)
- TM4SF1 (transmembrane 4 L six family member 1)
- TM4SF4 (transmembrane 4 L six family member 4)
- TPD52L1 (TPD52 like 1)
- TSPAN8 (tetraspanin 8)
- UGCG (UDP-glucose ceramide glucosyltransferase)
- UGDH (UDP-glucose 6-dehydrogenase)
- VNN1 (vanin 1)

Down-regulated or lower (28):
- AK4 (adenylate kinase 4)
- APOBEC3B (apolipoprotein B mRNA editing enzyme catalytic subunit 3B)
- ARHGEF12 (Rho guanine nucleotide exchange factor 12)
- CA12 (carbonic anhydrase 12)
- CA2 (carbonic anhydrase 2)
- CADM1 (cell adhesion molecule 1)
- CALML5 (calmodulin like 5)
- COL3A1 (collagen type III alpha 1 chain)
- COXFA4L2 (cytochrome c oxidase hypoxia associated subunit FA4L2)
- CRABP1 (cellular retinoic acid binding protein 1)
- CXCL9 (C-X-C motif chemokine ligand 9)
- DEGS1 (delta 4-desaturase, sphingolipid 1)
- EGR3 (early growth response 3)
- GULP1 (GULP PTB domain containing engulfment adaptor 1)
- HES1 (hes family bHLH transcription factor 1)
- HPRT1 (hypoxanthine phosphoribosyltransferase 1)
- IGHM (immunoglobulin heavy constant mu)
- IGL (immunoglobulin lambda locus)
- MSH6 (mutS homolog 6)
- NVL (nuclear VCP like)
- PEG10 (paternally expressed 10)
- PPP1R13B (protein phosphatase 1 regulatory subunit 13B)
- PTN (pleiotrophin)
- RGS5 (regulator of G protein signaling 5)
- RTN2 (reticulon 2)
- TMEM45A (transmembrane protein 45A)
- TNC (tenascin C)
- VCAM1 (vascular cell adhesion molecule 1)
